Organism: Homo sapiens
Source: Enrichr library LINCS L1000 Chem Pert
Set type: genes differentially expressed after treatment with a drug or compound
Resource: https://clue.io/

Up-regulated or higher (36):
RARB KAZN NAXD ITGB3 ZNF83 HSPG2 BNC2 ZNF821 C5 PMPCA CACYBP ST3GAL6 LSM14A AKR1C2 ATP6V0C NOTCH1 PATJ PROM1 PCLAF FBXL6 ALOX5AP ERBB3 PNLIPRP2 ADH5 NR2F6
DNMT3L PMP22 MARS1 GNAI3 DIMT1 EPN2 EPS8 IDUA NPBWR2 DDX52 CCR9

Down-regulated or lower (12):
SNHG20, GINS1, CACNA1I, CHD7, EPAS1, MMP1, SPEN, FBXO9, C2, ARF1, ACKR1, EFCAB11

Gene list: CPC006 PC3 6H-cay10594-20.0
